Gene list: Loperamide (hydrochloride)_LOX-IMVI
Species: Homo sapiens
Database: Harmonizome dataset Tahoe Therapeutics Tahoe 100M Perturbation Atlas
Description: Loperamide (hydrochloride) perturbation in LOX-IMVI cell line (Tahoe Therapeutics)
Set type: drug perturbation
Association: gene-drug perturbation associations by differential expression of gene following drug perturbation
Measurement: gene expression by RNA-seq

Increased expression (100):
FTL, RPS6, PTMA, HSP90AB1, VIM, CALM1, ERO1A, NPM1, RPL23, RPS8, KTN1, TPT1, RPL12, NUP58, RPL21, EIF1, RPLP2, RNF145, RPS13, RLF, RPL11, CSTB, MT2A, SPAG9, TOP2A,
RBPJ, RPL10A, RPL36A, RPS12, CENPF, RPS19, QKI, RPS3, RPLP0, RPL32, HSP90B1, NUCKS1, RYBP, RPS25, B2M, CXCL8, RPL31, RPS23, KMT2E, HILPDA, GOLGA4, BNIP3, KDM3A, RPS29, LUC7L3,
RPL35A, RPS16, PPP1R15A, PSME4, NFAT5, RPS27, GARS1, TRA2A, RPL18, SMC4, YTHDC1, ADM, PPP3CA, TMEM87A, RIOK3, DHX15, TAF1D, SLC2A3, PSMA7, HSPD1, RAB8B, RPL19, RPL7, HNRNPDL, CD55,
RPL15, YBX3, RPS17, ARID4B, ATP2B1, CALM2, UQCRB, SF3B2, DDIT4, PLIN2, SRP54, S100A10, PHIP, MXI1, TMEM41B, RPL26, UBA6, ZC3H15, MAP4K5, MCTP1, TMF1, SCAF11, FAM162A, PDIA3, CD109

Decreased expression (100):
- GAPDH (glyceraldehyde-3-phosphate dehydrogenase)
- EFNA5 (ephrin A5)
- EXT1 (exostosin glycosyltransferase 1)
- AHNAK (AHNAK nucleoprotein)
- RUNX1 (RUNX family transcription factor 1)
- TRIO (trio Rho guanine nucleotide exchange factor)
- ACTG1 (actin gamma 1)
- ADAMTS6 (ADAM metallopeptidase with thrombospondin type 1 motif 6)
- GPC6 (glypican 6)
- SAMD4A (sterile alpha motif domain containing 4A)
- PLEKHA5 (pleckstrin homology domain containing A5)
- SAMD3 (sterile alpha motif domain containing 3)
- KIAA1549L (KIAA1549 like)
- NALF1 (NALCN channel auxiliary factor 1)
- NTM (neurotrimin)
- PTPRG (protein tyrosine phosphatase receptor type G)
- FLNA (filamin A)
- SLC8A1 (solute carrier family 8 member A1)
- LIMCH1 (LIM and calponin homology domains 1)
- DTNA (dystrobrevin alpha)
- ASPH (aspartate beta-hydroxylase)
- CFAP251 (cilia and flagella associated protein 251)
- PKM (pyruvate kinase M1/2)
- PRKG1 (protein kinase cGMP-dependent 1)
- PHACTR1 (phosphatase and actin regulator 1)
- PRKCE (protein kinase C epsilon)
- TEAD1 (TEA domain transcription factor 1)
- LOC112694756 (uncharaterized LOC112694756)
- KIAA1217 (KIAA1217)
- CD44 (CD44 molecule (IN blood group))
- IMMP2L (inner mitochondrial membrane peptidase subunit 2)
- FNDC3B (fibronectin type III domain containing 3B)
- SMAD3 (SMAD family member 3)
- OSMR (oncostatin M receptor)
- SIPA1L3 (signal induced proliferation associated 1 like 3)
- KCNMA1 (potassium calcium-activated channel subfamily M alpha 1)
- PRRC2B (proline rich coiled-coil 2B)
- RBMS3 (RNA binding motif single stranded interacting protein 3)
- MSR1 (macrophage scavenger receptor 1)
- SIPA1L1 (signal induced proliferation associated 1 like 1)
- CDK6 (cyclin dependent kinase 6)
- MMP12 (matrix metallopeptidase 12)
- NAV1 (neuron navigator 1)
- EEF2 (eukaryotic translation elongation factor 2)
- LPP (LIM domain containing preferred translocation partner in lipoma)
- ANO6 (anoctamin 6)
- ETS1 (ETS proto-oncogene 1, transcription factor)
- DYNC1H1 (dynein cytoplasmic 1 heavy chain 1)
- SRGAP1 (SLIT-ROBO Rho GTPase activating protein 1)
- BRIP1 (BRCA1 interacting DNA helicase 1)
- KLF7 (KLF transcription factor 7)
- MAML2 (mastermind like transcriptional coactivator 2)
- CALD1 (caldesmon 1)
- SASH1 (SAM and SH3 domain containing 1)
- PLEC (plectin)
- ANTXR2 (ANTXR cell adhesion molecule 2)
- VCL (vinculin)
- NDRG1 (N-myc downstream regulated 1)
- HMGA2 (high mobility group AT-hook 2)
- DST (dystonin)
- PBX3 (PBX homeobox 3)
- PLCB1 (phospholipase C beta 1)
- FRMD6 (FERM domain containing 6)
- ERBIN (erbb2 interacting protein)
- ZNF804A (zinc finger protein 804A)
- SMYD3 (SET and MYND domain containing 3)
- ALCAM (activated leukocyte cell adhesion molecule)
- ANXA2 (annexin A2)
- FOXP1 (forkhead box P1)
- DPYD (dihydropyrimidine dehydrogenase)
- ITGB1 (integrin subunit beta 1)
- IGF2BP2 (insulin like growth factor 2 mRNA binding protein 2)
- EIF4G3 (eukaryotic translation initiation factor 4 gamma 3)
- BMAL2 (basic helix-loop-helix ARNT like 2)
- MYH9 (myosin heavy chain 9)
- NABP1 (nucleic acid binding protein 1)
- NCOR2 (nuclear receptor corepressor 2)
- AGAP1 (ArfGAP with GTPase domain, ankyrin repeat and PH domain 1)
- TRPS1 (transcriptional repressor GATA binding 1)
- ZBTB20 (zinc finger and BTB domain containing 20)
- ASAP1 (ArfGAP with SH3 domain, ankyrin repeat and PH domain 1)
- PDE4D (phosphodiesterase 4D)
- SDCCAG8 (SHH signaling and ciliogenesis regulator SDCCAG8)
- APBB2 (amyloid beta precursor protein binding family B member 2)
- KYNU (kynureninase)
- TXNRD1 (thioredoxin reductase 1)
- MYO10 (myosin X)
- EEF1A1 (eukaryotic translation elongation factor 1 alpha 1)
- PARD3 (par-3 family cell polarity regulator)
- APP (amyloid beta precursor protein)
- RBMS1 (RNA binding motif single stranded interacting protein 1)
- MACF1 (microtubule actin crosslinking factor 1)
- ADAM19 (ADAM metallopeptidase domain 19)
- RIGI (RNA sensor RIG-I)
- ACTN1 (actinin alpha 1)
- TMPRSS15 (transmembrane serine protease 15)
- FN1 (fibronectin 1)
- MAP4K4 (mitogen-activated protein kinase kinase kinase kinase 4)
- RNF213 (ring finger protein 213)
- HNRNPA2B1 (heterogeneous nuclear ribonucleoprotein A2/B1)
